IL18RAP
Homo sapiens, Harmonizome dataset LINCS L1000 CMAP CRISPR Knockout Consensus Signatures

interleukin 18 receptor accessory protein. The protein encoded by this gene is an accessory subunit of the heterodimeric receptor for interleukin 18 (IL18), a proinflammatory cytokine involved in inducing cell-mediated immunity. This protein enhances the IL18-binding activity of the IL18 receptor and plays a role in signaling by IL18. Mutations in this gene are associated with Crohn's disease and inflammatory bowel disease, and susceptibility to celiac disease and leprosy. Alternatively spliced transcript variants of this gene have been described, but their full-length nature is not known. [provided by RefSeq, Feb 2014] (NCBI Entrez Gene Database, 8807)

Link: https://ncbi.nlm.nih.gov/gene/8807
Set type: gene perturbation
Association: gene-gene associations by differential expression of gene A following perturbation of gene B
Measurement: gene expression by L1000 assay

Increased expression (250):
PRPF4 LTF DEFA4 RNF167 GATM CITED2 PLEK S100A12 AK4 ZDHHC6 POLE3 POLE2 PPBP MS4A3 CEACAM8 PTGS2 MMP9 SERPINB9 RAD23B WDR7 CPOX SLC31A1 UGCG GPX1 C1orf54
F2R CA2 LPAR1 ARG1 CSRP3 ACAT2 GINS1 LOXL1 S100A9 DCK ELANE LYZ STEAP1 NMU VCAM1 TMSB15A CAMP CST7 RPA3 DNAJA3 BEX3 PRDX2 BPI HELLS GAS1
H1-0 MNDA PBX1 SELL S100A8 XIC SLC6A8 DCXR BCL2A1 ITGB3BP RPS5 HBD AMPD3 TCEAL9 SOD2 KIF20A RMI1 GCA AKR7A2 RPL36 CSTA PRKACB CDC20 COPS4 TMEM38B
MAD2L1 DNAJC9 MAGT1 METRN JPT2 CSF2RB HBB PRTN3 RLIG1 CTSG LST1 ITGAE BIRC5 LOX RAD51AP1 PCNA FBXO5 DLGAP5 SERPINE2 BANK1 GJA1 PSTPIP2 SERPINB2 GNG10 RAPSN
CCNA2 RNF130 TMEM47 UAP1 MSMO1 CHI3L1 HMMR SKP2 FKBP14 SAXO6 FBXW2 ACTL6A RASGRP1 CNTN1 OXA1L CLEC11A IQGAP2 RPS26 RER1 INSIG1 TMEM45A NSL1 PCLAF G0S2 PRKCB
MPO TMEM14B RBM3 RACGAP1 LRRC17 WFDC2 S100A2 DUT DYNLT1 NBL1 CD69 SAMSN1 COL1A2 CLC HSDL2 PRIM1 WASF1 ANXA3 PRG2 KIF15 ERLIN2 ALDH2 NUP43 HADHA CKS2
SRGN MCM6 ZBTB18 ARID4A AQP9 PF4 HSD11B1 STMN1 TEX30 FIS1 ARMCX6 HAUS4 H2AZ1 CDKN3 CILP PRPS2 RPL35 CNN3 PLGRKT MEIS2 FBXO11 PPP3CB ELOVL5 MRPS10 FCN1
MACROH2A2 TNFAIP8 ZFP36L1 GSTM3 ERI2 IKZF1 DBF4 PSPH TSPAN5 GSTO1 LTA4H ABHD10 ARMCX2 EIF4E CDK1 FGR NRGN C1orf174 TCN1 TMEM165 GOLM1 TMEM230 PRKAR2B NKG7 FPR1
RSL24D1 MIS12 PPIF FSTL1 IL1RN MCM2 CDKN2C IFT52 UXT ELAVL1 SNRPB NFE2 SMC5 CYP4F3 SLC37A4 AKR7A3 NXT2 EREG CDK14 HPF1 RFC4 ALAD KIF18B TSPAN6 COMMD8
GALNT6 LSM2 AHSP LDB2 GOLGA7 BCHE ZBED8 OIP5 CA12 ASPM MFAP1 ADAT1 NUP54 TWIST1 DTWD1 SACS BSPRY HAL PPA2 ALDH1A3 CPVL MMP8 ITM2A NDUFB5 FADS1

Decreased expression (248):
S100A10, AQP3, TM4SF1, NRCAM, PUF60, GNAS, MAGEA3, AKR1C2, TGFBI, IFI6, CHGB, MAP7, HSPB8, GAB2, CASP10, LRP4, AKR1C1, PMP22, HSPA1A, GPRC5A, HMOX1, ISG20, MVP, MX1, PCDH9,
CDKN1A, TENT5A, EGR1, SYNM, RABEP2, SPRED2, MYH11, ISG15, DOCK9, PHLDA2, KRT7, CADM1, FGF13, MX2, SCRIB, NEDD9, RRS1, OAS1, EPS8L2, QPRT, JAG1, IRF7, YBX3, EIF1AY, UCP2,
TNIP1, PELI1, FN1, MYO1B, EMP1, AGR2, KRT18, GRIA2, CLIC5, RBMS1, CCN2, DSP, FNDC3B, COCH, PLAAT3, RPS4Y1, PARP12, DNAJB2, LMO3, IER5, SLC67A1, RND3, HSF1, POU2AF1, EPCAM,
CHD7, PTPRN2, KDM5D, GSN, IFI27, HEY1, ATF3, ITM2C, GDF15, RHBDF1, HSPA6, TSPAN4, TPD52, MAOA, APOD, ARHGAP17, KRT15, PLXND1, IFI44L, KRT20, PTP4A3, CXCL2, NEU1, MAGEA12, TCIM,
TCTA, PPARG, IKBKE, SCPEP1, NEBL, TACC2, JUP, PBX3, CEACAM5, SFTPA2, QPCT, HPCAL1, LCP1, FHL2, FOSB, PRAME, SORBS2, GPX3, DYNLL1, SSBP2, MAF, KLF6, CES1, MAGEA1, SSX1,
PRSS23, MYO6, TRPS1, POLR3E, TAC1, OSBPL10, TPPP3, NMNAT2, AKAP1, TNNT1, EEF1A2, HEPH, SNAP25, HTATIP2, SINHCAF, CRYAB, IFIT1, PERP, IFIT3, APLP2, LPIN1, DKK3, FLRT3, NELL2, KCTD14,
OAS2, RAPGEF2, RNF128, CFD, DACH1, BIK, GADD45A, ARHGEF40, MALL, BOP1, OBSL1, SPTBN1, SGK1, LGALS3BP, EFNA1, FOLR1, GPNMB, ATP1B3, SLC20A1, LY6E, SMAD3, STC1, ELF5, ZDHHC11, SIK1,
MT1X, ADGRE5, SYNGR3, SP100, AMIGO2, TUFT1, SLC39A4, AMDHD2, CCL21, AZGP1, CES3, SPOCK1, MIR22HG, ITGAV, PARD3, JMJD1C, ENTREP1, BTG1, FILIP1L, SULT1A2, COL9A3, PEG10, TMPRSS2, MYC, ACTC1,
WIF1, SPATA2L, S100A11, LIMCH1, ADGRF5, PMEPA1, LMNA, PARP8, CHRNA3, CEMIP2, SYT1, PLXNB2, ZNF706, DCLK1, AOC3, ACTG2, SFTPB, DNAJC6, MAP1LC3B, OAS3, NEFH, STK24, NEAT1, CHPT1, PLOD3,
NT5E, GGT1, KANK1, RRAS2, PLK1, TNFRSF21, ABHD4, SIK3, RAI2, SPR, KCNJ16, WASHC4, CYTH1, NCOA2, NDNF, PAK1, DNAJC2, AHR, TRAF3IP2, RSRC2, DDX3Y, LAMB3, LGALS4
